Transcriptome Kidney Exposure Ochratoxin GSE133831 1
Homo sapiens, Enrichr library RNAseq Automatic GEO Signatures Human

Study: GSE133831
Set type: genes differentially expressed between conditions of a GEO RNA-seq study

Up-regulated or higher (250):
A1CF, AC004840.8, AC005682.6, AC026150.6, AC112229.1, ACRBP, ACTA2, ADAM20P1, ADCY10P1, ADM5, AGBL3, AJM1, AMBRA1, AMH, AMN, AMY2B, ANKAR, AOC2, AOC3, APOE, ARHGAP30, ARIH1, ATAD3C, ATF3, B3GALT4,
B4GALT5, BBIP1, BCRP3, BEST1, BNIPL, C17orf107, C1orf162, C1S, C4A, CA14, CACNA2D4, CARS1, CCDC17, CCDC50, CD101, CD68, CDK19, CDKN1A, CELF6, CELSR3, CEMIP, CH507-236L23.2, CH507-338C24.2, CIMIP2A, CLEC5A,
CLN8, CMSS1, CNKSR1, CNKSR3, COL7A1, CPT1C, CREB3L3, CSTF3, CTSK, CUBN, CYFIP2, DCTN5, DDAH2, DIDO1, DIPK1A, DIS3, DNAH6, DNAJB4, DOK3, DPP7, EDA2R, ELP2, EML6, ENAH, EPB41L4A,
EPHA2, ERMAP, ERP44, ERVW-1, ETV3, EYS, FAM120C, FAM184B, FAM20A, FCER1G, FDPSP8, FER1L5, FGF22, FHDC1, FIP1L1, FSD2, GAGE10, GARIN1A, GCNA, GDPD3, GGCX, GGT1, GNG4, GPBAR1, GPR135,
GTF3C4, HBS1L, HSD3B7, HYPK, IGF1, IL34, IMPG2, IP6K1, ISG20, ITM2B, JMJD6, KAT7, KCNAB1, KCNAB3, KCNC1, KCND1, KCNIP2, KCNK12, KCNMB2, KIAA1614, KICS2, KLB, KLF6, KLKB1, KRT18P4,
LAG3, LGALS8, LRRC37A3, LRRC66, LRRN2, LTA, LY6G5B, MAD2L1, MBP, MCPH1, MEGF11, MFSD2B, MGAM, MIA-RAB4B, MIDEAS, MINAR1, MMP14, MR1, MROH6, MRPS23, MTPAP, MVP, MYC, MYH15, MYO1G,
NADSYN1, NCKAP1, NDUFA9, NEB, NECTIN4, NIBAN3, NLRC3, NODAL, NRG4, NUDT3, NUS1, OLFML3, OTUD7B, PCF11, PIWIL2, PPP1R3F, PPRC1, PSMB2, PTCHD4, PTP4A1, QTMAN, RAB21, RAB22A, RAB4B, RASGRP1,
RBBP6, REC8, RGS5, RHBDL1, RIT1, RNF112, RNF32, RNPC3, RP11-106M3.2, RP11-159D12.5, RP11-192H23.4, RP11-40B20.1, RP11-6L6.2, RP11-793H13.10, RRM2B, RRP15, RRP8, RSF1, RSKR, SACK1E, SFTPB, SINHCAF, SLC10A1, SLC25A26, SLC39A10,
SLFNL1, SMAD2, SMG1P7, SNAPC5, SNX1, SOX15, SPEN, SPIB, SPRED3, SRMS, SSC5D, ST6GALNAC2, TAC4, TAS1R3, TDRD6, TIGAR, TMEM184A, TMEM240, TMEM86B, TMPRSS11D, TNC, TNFRSF10D, TRIB1, TRIM44, TTC23L,
UTP25, VAPA, VAPB, VARS2, VWA7, VWCE, WDR3, WDR33, WDR43, WDR83OS, WFIKKN1, XRRA1, YJEFN3, ZBTB10, ZBTB17, ZC3H10, ZDHHC18, ZMYND10, ZNF134, ZNF286B, ZNF326, ZNF547, ZNF596, ZNF619, ZNF804A

Down-regulated or lower (250):
ABCD1, ACADVL, ACTR1B, ADAM11, ADAMTS10, ADAMTS13, ADGRA2, AHNAK2, AHSA2P, ALS2CL, AMOT, ANAPC2, APEH, ARPIN, ARSA, ATF6B, ATG16L2, ATP5IF1, AURKB, BBS1, BCKDK, BEX3, BRSK1, C22orf46P, C2orf68,
C6orf120, CALCOCO1, CBS, CD151, CDC25B, CDK10, CDK5RAP3, CENPB, CENPT, CEP290, CERCAM, CES2, CGNL1, CHID1, CHTF18, CIB2, CIRBP, CLCC1, COCH, COL2A1, COL9A3, COPS6, CRACR2B, CREBZF, CSPG4P10,
CSTF2T, CYBA, D2HGDH, DBNL, DENND4B, DFFA, DHFR, DHX34, DIPK1B, DNPH1, EEF1A2, EFNB3, EPPK1, ESYT1, EXOC7, FAAP100, FADS1, FANCA, FANCD2, FASTK, FBF1, FBXO46, FCGRT, FIBP, FUOM,
FUZ, FXYD6, G6PD, GABBR1, GALK1, GALNT12, GBA1, GFOD3P, GINS4, GIPC3, GLMP, GMPPA, GOLGA2P7, GPAA1, GRIN1, H2AC11, H2AC17, H2BC13, H2BC15, H3C2, H3C7, H4C4, H6PD, HAUS4, HIRIP3,
HOOK2, HTRA2, IDH3G, IFT140, INTS1, IQGAP3, JMJD7-PLA2G4B, KAT2A, KCTD17, KLK1, KRABD3, LETMD1, LMF2, LTK, LZTR1, MAN2C1, MAPK15, MAVS, MEA1, MEIS3, MERTK, METTL26, MLST8, MORN1, MOV10,
MPG, MPI, MRPL12, MRPL30, MRPL53, MTX1, MUM1, NAA40, NAXE, NDUFAF3, NDUFB10, NDUFB8, NEFM, NELFE, NFATC4, NME3, NME4, NOXA1, NRBP2, NRGN, NT5C, OBSCN, OCA2, OXLD1, PABPC1L,
PAPLN, PAQR4, PCED1A, PDLIM7, PET100, PEX19, PGGHG, PHYKPL, PIGQ, PLEKHG2, PLEKHH2, PLXNA3, PLXNB1, PLXND1, POLE3, POLL, PRAF2, PREB, PRIM1, PRMT6, PROSER3, RAB11B, RAD54L, RBM15B, RBM6,
REX1BD, RING1, RNASEH2A, RNASET2, RP1-283E3.4, RPL36AL, RRP7A, RRP7BP, RUVBL2, SALL2, SAPCD2, SAT1, SCART1, SCN4A, SCNN1D, SCRN2, SDR39U1, SEMA4G, SEPHS2, SH3GLB2, SHARPIN, SLC25A1, SLC25A11, SLC29A2, SLC2A4RG,
SLC37A4, SLC39A13, SMARCC2, SMO, SMPD2, SPC24, SRCIN1, SSH3, STAT2, STK25, STRADA, SUMF2, TAFAZZIN, TEDC1, TESK1, THBS3, THOC6, TIGD5, TIMM13, TMEM132A, TMEM141, TMEM161A, TMEM198B, TMEM205, TMEM230,
TMEM234, TMEM8B, TMSB4X, TNK2, TRMT2A, TTC31, TUBA1A, TXNIP, VPS28, VPS35L, WDR13, WDR27, WIZ, XRCC3, YIPF2, ZBTB47, ZDHHC16, ZMIZ2, ZMYM3, ZNF337, ZNF358, ZNF70, ZNF711, ZNF764, ZNF768
